Gene list: CCDC93
Species: Homo sapiens
Database: Harmonizome dataset CM4AI KOLF21J CRISPRi Gene Perturbation Atlas
Description: coiled-coil domain containing 93.  (NCBI Entrez Gene Database, 54520)
Set type: gene perturbation
Association: gene-gene perturbation associations by differential expression of gene A following perturbation of gene B
Measurement: gene expression by RNA-seq

Increased expression (246):
CH25H, APOA1, GNAT2, YIPF7, POPDC2, APOBEC3A, SLC9C2, ACSBG2, SERPINA5, CD8B, CSNK2A3, ZNF471, TBX3, ROM1, TFPI, ZSCAN22, PRRT1B, RNF39, UPK1A, DNAAF19, EFCAB12, SEZ6L, CCL27, ABCG4, SH2D6,
HORMAD1, SLC35G5, ZACN, APOA2, ALB, PCDHB9, PCDHB1, RXFP2, PDYN, PGAM4, RASL10A, PPBP, ANKRD22, SBSN, SLC6A2, SCN2B, CYP26A1, PAX2, PAX3, B3GNT6, UBE2U, SOWAHB, GCKR, GJB5, CCDC190,
GLRA3, HCST, PTGFR, SLC37A2, C11orf86, PBOV1, PAX5, ATOH7, GFAP, OLIG1, SSTR3, FAM86B2, KCNRG, MS4A18, ENPP6, LRTM3, SELE, PTH1R, RCVRN, FOXN4, MUSTN1, C1QTNF9B, PROZ, BDKRB1, GC,
TSPAN1, CCDC9B, TMEM275, FAM90A12, LOC114841035, LY6S, NOTCH2NLB, H3C14, ACP7, IHO1, CFAP97D1, CABCOCO1, MAB21L4, ABCA9, GATA6, PRDM7, IL31RA, MAG, TEX101, DEFB1, CCDC17, ARL5C, PTPRC, PRB3, MEP1B,
P2RY4, OLAH, CXCL14, BEST3, GPR85, GPR83, LRRC3C, PLB1, PGLYRP1, CDK5R2, PRR18, OR2L2, TFEC, WEE2, FBXO39, LYZ, KCNA6, HCRT, ZFP92, FGF17, OR14A16, TAGAP, KLK3, CATIP, GALNT15,
PGR, LYPD5, GAGE10, TEKT5, PRSS33, TIGIT, MCIDAS, LRCOL1, TEX12, CLEC7A, PHOSPHO1, RASD1, MYF6, MC5R, ITGBL1, ACTR3C, POTEF, CCNI2, CLRN2, CDHR4, MEIG1, LRRN4, GRM6, CPA5, TAF7L,
SMPD1, PAGE4, FOXE3, GOLGA8N, PNLDC1, TNFSF9, RASGRP3, GSTT2, TMEM52B, SLC11A1, DDI1, SLC34A3, PADI1, SERPINC1, KLK11, WFDC8, CASQ2, DHRS9, MGP, THBD, KIF12, LMX1B, TRIM47, ZNF816, KLHL24,
SOX21, ZNF365, C16orf86, SLC5A5, CBLN1, KISS1R, FLNC, GPR68, MPP3, ZDHHC1, B9D2, REEP1, MYO3A, ULBP3, NUDT4, PSMA5, ZNF35, ACTN3, MAP2, EXOSC9, CHMP3, ADCY9, GOLGA3, SYT9, RAB5C,
NME2, RIC8B, IRF2BP2, JAM3, MRTO4, TIGD7, PSENEN, ARAF, MAPKBP1, ADIRF, KRT8, KIF4A, PHF3, YY2, TEX46, RPL32, SYAP1, WDR48, CCT5, CC2D1B, ZSCAN21, ITFG1, PAPOLG, ASPM, WDR82,
ZFHX3, LRIF1, WWP1, TMEM129, SKIL, LTBP3, TCF12, NDUFA1, ZNF410, MAD2L2, KHK, HUWE1, NAT10, PDE5A, POLI, STRA6, DUSP16, ZNF292, CHMP1B, OLFM1, MAP3K5

Decreased expression (140):
- UPP2 (uridine phosphorylase 2)
- NIPSNAP3B (nipsnap homolog 3B)
- FOSL2 (FOS like 2, AP-1 transcription factor subunit)
- ZNF70 (zinc finger protein 70)
- ARHGAP30 (Rho GTPase activating protein 30)
- PGF (placental growth factor)
- HAAO (3-hydroxyanthranilate 3,4-dioxygenase)
- CD200R1L (CD200 receptor 1 like)
- TNFRSF18 (TNF receptor superfamily member 18)
- CHRM4 (cholinergic receptor muscarinic 4)
- PDCL2 (phosducin like 2)
- LIX1 (limb and CNS expressed 1)
- EPX (eosinophil peroxidase)
- AOC3 (amine oxidase copper containing 3)
- PTGDR (prostaglandin D2 receptor)
- TFEB (transcription factor EB)
- CNTN5 (contactin 5)
- TMEM81 (transmembrane protein 81)
- NTRK1 (neurotrophic receptor tyrosine kinase 1)
- GSTM2 (glutathione S-transferase mu 2)
- EDEM1 (ER degradation enhancing alpha-mannosidase like protein 1)
- CACNA1F (calcium voltage-gated channel subunit alpha1 F)
- MSC (musculin)
- IZUMO3 (IZUMO family member 3)
- CIITA (class II major histocompatibility complex transactivator)
- FGF20 (fibroblast growth factor 20)
- SHE (Src homology 2 domain containing E)
- IDUA (alpha-L-iduronidase)
- NOTO (notochord homeobox)
- LOC124906010 (uncharacterized LOC124906010)
- NMUR1 (neuromedin U receptor 1)
- WNT3A (Wnt family member 3A)
- LCT (lactase)
- GABRB1 (gamma-aminobutyric acid type A receptor subunit beta1)
- VWA3A (von Willebrand factor A domain containing 3A)
- TEX19 (testis expressed 19)
- NRIP2 (nuclear receptor interacting protein 2)
- PLCD4 (phospholipase C delta 4)
- EGR2 (early growth response 2)
- TPTE2 (transmembrane phosphoinositide 3-phosphatase and tensin homolog 2)
- SDS (serine dehydratase)
- RNF227 (ring finger protein 227)
- CSDC2 (cold shock domain containing C2)
- FLRT3 (fibronectin leucine rich transmembrane protein 3)
- OPTC (opticin)
- PCDHAC1 (protocadherin alpha subfamily C, 1)
- H3C13 (H3 clustered histone 13)
- PCDH20 (protocadherin 20)
- PLEKHN1 (pleckstrin homology domain containing N1)
- C2CD4D (C2 calcium dependent domain containing 4D)
- ENKUR (enkurin, TRPC channel interacting protein)
- EXTL1 (exostosin like glycosyltransferase 1)
- ARMCX6 (armadillo repeat containing X-linked 6)
- HPGD (15-hydroxyprostaglandin dehydrogenase)
- SLITRK4 (SLIT and NTRK like family member 4)
- SMTNL1 (smoothelin like 1)
- ADRA2B (adrenoceptor alpha 2B)
- CCDC93 (CCC complex scaffolding subunit CCDC93)
- H2AC16 (H2A clustered histone 16)
- ZNF225 (zinc finger protein 225)
- LRRIQ1 (leucine rich repeats and IQ motif containing 1)
- CCDC88C (coiled-coil and HOOK domain protein 88C)
- HACD4 (3-hydroxyacyl-CoA dehydratase 4)
- KCNMB4 (potassium calcium-activated channel subfamily M regulatory beta subunit 4)
- EIF4G3 (eukaryotic translation initiation factor 4 gamma 3)
- KPNA6 (karyopherin subunit alpha 6)
- ATP8B2 (ATPase phospholipid transporting 8B2)
- SNAI1 (snail family transcriptional repressor 1)
- TTYH2 (tweety family member 2)
- CALB2 (calbindin 2)
- ITGB3BP (integrin subunit beta 3 binding protein)
- HECW1 (HECT, C2 and WW domain containing E3 ubiquitin protein ligase 1)
- LIPA (lipase A, lysosomal acid type)
- PLGRKT (plasminogen receptor with a C-terminal lysine)
- THAP3 (THAP domain containing 3)
- THUMPD3 (THUMP domain 3 tRNA guanosine methyltransferase)
- GNAL (G protein subunit alpha L)
- SPATA2 (spermatogenesis associated 2)
- ATP2A1 (ATPase sarcoplasmic/endoplasmic reticulum Ca2+ transporting 1)
- MOK (MOK protein kinase)
- PRPF4 (pre-mRNA splicing tri-snRNP complex factor PRPF4)
- ZNF888 (zinc finger protein 888)
- PRDM6 (PR/SET domain 6)
- C1orf74 (chromosome 1 open reading frame 74)
- PCDH17 (protocadherin 17)
- PCMTD1 (protein-L-isoaspartate (D-aspartate) O-methyltransferase domain containing 1)
- MCM4 (minichromosome maintenance complex component 4)
- SNX19 (sorting nexin 19)
- SCO2 (synthesis of cytochrome C oxidase 2)
- ZFX (zinc finger protein X-linked)
- NUDT11 (nudix hydrolase 11)
- RCHY1 (ring finger and CHY zinc finger domain containing 1)
- CFAP57 (cilia and flagella associated protein 57)
- DCDC2 (doublecortin domain containing 2)
- ETFB (electron transfer flavoprotein subunit beta)
- SH3GL3 (SH3 domain containing GRB2 like 3, endophilin A3)
- MIS12 (MIS12 kinetochore complex component)
- CFDP1 (chromatin remodeling protein CFDP1)
- PIGS (phosphatidylinositol glycan anchor biosynthesis class S)
- CYP4Z1 (cytochrome P450 family 4 subfamily Z member 1)
- IFI27 (interferon alpha inducible protein 27)
- BCL3 (BCL3 transcription coactivator)
- HLA-DPB1 (major histocompatibility complex, class II, DP beta 1)
- FAM86B1 (family with sequence similarity 86 member B1 (gene/pseudogene))
- CST6 (cystatin E/M)
- BDH1 (3-hydroxybutyrate dehydrogenase 1)
- MEN1 (menin 1)
- BEND7 (BEN domain containing 7)
- GJB7 (gap junction protein beta 7)
- SLC25A23 (solute carrier family 25 member 23)
- ARPP19 (cAMP regulated phosphoprotein 19)
- ERCC6L2 (ERCC excision repair 6 like 2)
- ARFIP2 (ARF interacting protein 2)
- NUB1 (negative regulator of ubiquitin like proteins 1)
- PLXNC1 (plexin C1)
- NCOA7 (nuclear receptor coactivator 7)
- ZNF81 (zinc finger protein 81)
- RP2 (RP2 activator of ARL3 GTPase)
- SYCE2 (synaptonemal complex central element protein 2)
- LRRC9 (leucine rich repeat containing 9)
- SLC7A7 (solute carrier family 7 member 7)
- PRR13 (proline rich 13)
- MDFI (MyoD family inhibitor)
- SULF1 (sulfatase 1)
- TLE4 (TLE family member 4, transcriptional corepressor)
- COQ8A (coenzyme Q8A)
- SLC25A42 (solute carrier family 25 member 42)
- NIF3L1 (NGG1 interacting factor 3 like 1)
- MOSPD2 (motile sperm domain containing 2)
- USO1 (USO1 vesicle transport factor)
- SOX9 (SRY-box transcription factor 9)
- SMARCA5 (SNF2 related chromatin remodeling ATPase 5)
- CDC42EP3 (CDC42 effector protein 3)
- SLC17A9 (solute carrier family 17 member 9)
- MAP3K9 (mitogen-activated protein kinase kinase kinase 9)
- ABHD8 (abhydrolase domain containing 8)
- CMIP (c-Maf inducing protein)
- MBD3 (methyl-CpG binding domain protein 3)
- B3GALT6 (beta-1,3-galactosyltransferase 6)
- AK3 (adenylate kinase 3)
